Gene set: CPC008 VCAP 24H-ncgc00183913-01-10.0
Species: Homo sapiens
Database: Enrichr library LINCS L1000 Chem Pert
Set type: genes differentially expressed after treatment with a drug or compound
Resource: https://clue.io/

Up-regulated or higher (10):
- COG7 (component of oligomeric golgi complex 7)
- FAM184A (family with sequence similarity 184 member A)
- NCR1 (natural cytotoxicity triggering receptor 1)
- CALM1 (calmodulin 1)
- ARHGEF7 (Rho guanine nucleotide exchange factor 7)
- HOOK2 (hook microtubule tethering protein 2)
- CDK19 (cyclin dependent kinase 19)
- ASGR2 (asialoglycoprotein receptor 2)
- APOE (apolipoprotein E)
- CAST (calpastatin)

Down-regulated or lower (20):
ASPH, ATG4A, BIRC3, CUL9, DBH, DTNA, FEZ2, HAVCR1, IKBKB, ITCH, KCNJ12, KRT5, LGR4, MEAK7, NTRK2, PKLR, PPP6R1, SIGLEC8, SPICE1, TSKU
